USP12
Homo sapiens, CM4AI KOLF21J CRISPRi Gene Perturbation Atlas, Harmonizome

Up-regulated genes (217):
GNAT3, CSNK1G2, ADGB, ACAD8, DISC1, SLC5A8, LDHC, VSX2, SERPINC1, WNT16, PFDN4, FCSK, SLC36A3, ISX, CPM, PRB1, KCNK4, RSPH10B, GDF10, ANXA13, CYP2J2, ZNF492, TRADD, BECN1, CACNA2D4,
CYP3A43, GRM6, PCSK2, DNMT3L, TMEM236, KCNA7, SPINDOC, KLRF1, CHRND, WFDC13, SGCG, TMEM203, SEM1, SPI1, GABRR3, DIAPH1, BLOC1S1, DNAJC22, MMP20, RAB44, POLA2, CEP85, ZKSCAN1, TAS1R1, FFAR4,
SERPINA11, SAMD15, LRRC56, SSMEM1, RIT2, RGS11, KCNK7, UBTF, OSR1, OVOL3, PIWIL1, TSPAN10, AHSG, CGB3, TERF2, PMPCB, GYPB, MOB3A, ASB6, RETREG2, MILR1, IMPG1, WFDC8, TNFSF15, CATSPERZ,
PPP1R14D, FETUB, CLEC2B, CD19, CHI3L2, TECTB, NDST4, NR4A2, TBPL2, SMPX, TMEM156, PNMA8B, DND1, RNF183, C11orf42, MMP13, ZNF799, C12orf57, GPR83, NR2F2, OR2A5, WWTR1, CHTF8, H3C3, HLA-DRB5,
NPC1L1, APOA2, CHRNB3, C10orf90, ADRB2, CELF3, SEPHS1, SRRM4, GOLGA6C, SERPINF1, ANKRD30B, ZNF85, DDIAS, COL24A1, CD33, TGFB3, GRXCR1, CHRFAM7A, LYPD5, HACD2, TMBIM4, TSPAN32, TRAF3IP3, TAL2, PRR15L,
PLEK2, OR52E2, ANGPTL5, ARL5A, BTNL3, PTGFR, TMPRSS11A, ACSBG2, CYP21A2, NR0B1, CAPN9, TEKTIP1, CALCA, TEX101, CD99, TAS2R60, CCR6, OR2J3, S100A2, JMJD7, MYLK3, CLEC18B, KLHL33, DEFB109B, LRRC3,
ZNF285, STAB2, MSMP, PCDH15, ETFA, TMEM88, SIX2, NLRP6, OR1B1, CD59, UBE2U, FBXL15, PPP1R14A, RASL10A, CRYBB3, CD34, TIMM10B, RUNX1, PLVAP, FAM180A, SAMD9, SELE, ZAR1L, BBS5, NDUFA5,
CYP27B1, CALB1, RDH16, CREB3L3, RARB, WNT9B, GOLGA6L9, KLK14, SPHK1, PLA2G4E, MAMDC4, CATSPER1, ZBTB5, DYTN, CELF6, HSD11B1, LVRN, THTPA, GBX2, MYO1G, CXCR6, ADAM32, TMPRSS4, C20orf144, SPINK6,
GMFG, FCRLB, DHRS7C, SSTR1, H1-8, CCDC13, SPATA9, CD1C, ABCA6, PLAAT5, CSAG1, PLAAT4, LRRC73, SLC22A16, IFI27L1, SERPINA5, SIM2
